BRD-A19633847_PERHEXILINE MALEATE_HT29_24.0_h_10.0_um
Homo sapiens, Harmonizome dataset LINCS L1000 CMAP Signatures of Differentially Expressed Genes for Small Molecules

Set type: small molecule perturbation
Association: gene-small molecule associations by differential expression of gene following small molecule perturbation
Measurement: gene expression by L1000 assay

Increased expression (202):
KRT6A, CSGALNACT1, P4HA2, HMOX1, TRIB3, PPP1R15A, IRS2, SLC7A11, FBN2, SELENOP, IFITM1, RSAD2, IFI6, SOD2, PLAUR, CXCL3, NR4A2, DDIT4, RGCC, HMGCR, SSR3, GOLGA2, MAFF, CD55, DUSP1,
UBXN4, HLA-B, FOSL1, CREB3L2, SEC31A, LDLR, RETREG2, OAS2, CEBPG, PLD3, RELB, ARFGAP3, BNIP3L, MX1, TNIP1, MFAP5, CKAP4, HECA, SGK1, KLF5, KCNK1, NDEL1, TPP1, KLF6, CXCL2,
CCL20, ENTPD4, IFRD1, NPC1, SLC33A1, BTG1, WARS1, LMO4, NNMT, MIR22HG, WIPI1, 1060P11.3, IFIT1, LARP6, HLA-C, GLRX, LRRC17, VEGFA, COPA, MX2, SLC3A2, AKR1C2, F13A1, ATF3, CTSL,
INSIG1, ATF4, NUPR1, RIOK3, GFPT1, ASNS, KLF9, SNAI2, IFI27, TNFAIP6, HLA-E, AKAP13, ARMCX3, ISG20, NEU1, DNAJB2, CYLD, MSMO1, GULP1, MAP1B, GABARAPL1, CALU, HERC6, RB1CC1, DDIT3,
IFI44L, SLC25A36, ANKRD10, GARS1, DNAJC3, RRBP1, LAMC2, IRF9, DUSP3, FKBP14, SERINC5, UPP1, NFKBIB, MXI1, TNFAIP3, RABAC1, IGFBP5, GOLGB1, HBP1, LAMB3, CDK2AP2, FEM1C, PRSS23, ZNF91, IRF7,
OAS1, DCLK1, HSPA13, TRIM16, GAB2, MSLN, SLC7A5, TUFT1, MAPK6, IFI16, LPIN1, CCPG1, KLF4, EREG, CDC42BPA, DNAJB9, DDX10, CDA, EIF2AK3, ISG15, CDKN1A, VAT1, ACVR1, ARF4, DOCK9,
ARHGEF2, ACKR3, PMAIP1, NFKBIA, XBP1, HYOU1, SARS1, IFI44, RRAGC, SERPINB2, OPTN, TMEM45A, SAT1, AARS1, ACBD3, HMGCS1, CTH, RAP1GAP, TFE3, ATXN1, CXCL5, NAMPT, ZFP36, SPARCL1, FOXO3,
PLSCR1, TMEM39A, NUCB2, MAP1LC3B, IGF2BP3, JUN, CARS1, LIN37, H1-0, KLHL24, NFIL3, IFIT3, CXCL8, FKBP11, AKR1C1, HERPUD1, DUSP5, GRB10, FOSL2, FNDC3B, SEC24D, SQSTM1, WDR45, KYNU, SEC24A,
FNDC3A, PLPP3

Decreased expression (225):
KIF20A, AURKB, RAD51AP1, BLM, NMU, TK1, NAP1L1, HACD3, ANP32E, GATA2, JPT1, ARHGDIB, RFC5, MYH10, LOXL1, NUSAP1, NAE1, E2F8, LSM5, GZMK, BIRC5, SNX10, MCM2, TRMT5, CKAP2,
DLGAP5, EIF5A, CDC25A, TUBB, HMGN3, AURKA, ARL6IP1, SNRPD1, CD320, ICMT, SMC2, MYBL2, RNASEH2A, MTHFD1, PDSS1, NUP107, MCM4, FASN, RRM1, CDC7, BUB1, GINS2, TRIP13, NCAPD3, ALDH7A1,
SNRNP25, NCAPG2, CDCA3, MCM10, PXMP2, ABCD3, MCAM, SLC4A4, SORD, TMPO, STRA13, ASF1B, PRIM1, TYMS, CKLF, EFEMP1, MSH2, HADH, ENPP2, MSH6, ADIRF, SUV39H1, CDC45, PSIP1, SNRPF,
RFC3, HSPA8, KIF11, NUP37, DSCC1, GTF2A2, TFRC, TPX2, C7, SNRPG, RAD51, DHFR, LMNB2, GTSE1, KIF2C, OIP5, ASPM, UBE2N, TOP2A, CENPU, NUDT1, LMNB1, SELENOW, SPDL1, MKI67,
ATAD2, SRSF3, EXO1, SLC5A6, DNMT1, MCM6, DTL, PTTG1, HES1, EMP2, SUMO3, KIF15, RELN, PLK4, COX11, UNG, H2AX, CHRDL1, DUT, SORL1, ANP32A, CDCA8, NCAPG, FGFR3, PBK,
HMMR, SMC4, CEP55, TTK, HPRT1, FEN1, SEPTIN11, POLE2, POLR3K, MRPS16, LGR5, ITGB3BP, FANCI, FOXM1, CCNA2, NEK2, PCLAF, TMEM14A, NUP210, HJURP, RAD54B, PCNA, LIG1, CENPA, MCM3,
EIF4E, DTYMK, PARP1, KIF18B, POP5, H4C3, ZWINT, MAD2L1, TROAP, DNAJC9, RPA3, UBE2C, DNA2, PPT1, RRM2, HMGB1, RACGAP1, MRPL20, VRK1, STMN1, GINS1, CDK1, MYCBP, LSM3, TMEM106C,
CA9, KIF14, PRC1, ADH1B, FERMT1, SPC25, ALDH5A1, MELK, PRKAR2B, B3GNT1, MCM5, ENC1, MARCKSL1, CDKN3, CENPM, CENPF, TFDP1, KIF4A, HMGB2, MCM7, CENPE, ITGA4, CCNF, GTF2H5, RPA2,
DEK, POLR2L, PLK1, LSM6, NCAPH, RARRES2, CENPN, CSE1L, NR2F2, FABP5, SKP2, NME4, HAT1, NDC80, EZH2, RANBP1, NR2F1, NME1, FAM111A, DCK, CDKN2C, CYB5A, TACC3, SNRPE, LSM4
